# ZNFX1

Organism: Homo sapiens
Source: CM4AI KOLF21J CRISPRi Gene Perturbation Atlas, Harmonizome

Up-regulated genes (259):
MAGIX EPHB3 RGS4 SLFN11 GOLGA8N LPO SMPD1 PKP1 SPRR2E SLC5A8 GIPC3 WNT16 TEKT5 CDKL4 OR2A12 CALHM1 TRPV6 MAOB LOXL4 C11orf86 OR9Q1 PICK1 SLC52A1 CKAP5 RDH16
CEMP1 ABHD1 TIMM50 ADTRP TWIST1 ACER1 LMX1B FBXO39 HTR1E BEX3 RBM24 OR4D2 PAG1 TMEM45B PLVAP MEOX1 MYBPC3 SMC1B HMGB4 CAMK2B SCGN NKAIN4 NEUROD1 C20orf202 C17orf100
PRSS21 RPS27L C8orf48 MAMLD1 ITPKA CD276 OR2B6 FETUB RSPH10B2 TRPM2 TEX101 RTCB SSTR1 EPHA3 CFAP299 LITAFD DMBX1 ZNF609 C3orf80 RNF113B CLDN24 TLDC2 NR2F2 CGB7 RAMACL
RGMA CHCHD4 MTA1 C21orf140 DRC11 SPCS2 FOXD2 KLHL33 GPAT2 RPS24 PENK CNTN2 C5AR1 FUT3 TF MYOM3 EVC MACROD1 AWAT2 TMEM202 ANKRD53 SHD ACVRL1 GRHL3 PCDHGA12
ABCA9 IRGM GOLGA6A IL2RA TLL1 CHI3L2 PRRT4 KIF2B MILR1 NPHS2 NPIPB6 CMTM5 COL17A1 PCDHA7 GOLGA8K ZNF318 CD274 SPACA1 NHEJ1 PLA2G2C UFL1 CIMIP6 TEX46 TMEM212 SPAG6
DCT LCNL1 UTS2B CCNT2 FTCDNL1 NAGPA UPK1A KCNE4 UBA52 VARS2 CIMIP7 ERVV-2 GATA6 BTC SGMS1 SGCD LRRK2 TEX36 PEAK3 IRF7 PLGLB1 CISD1 THSD1 BCAS1 CYP2A6
ASGR2 LRRC59 CCR1 NDP COX7A2L NDUFV2 H2AC19 CDHR5 PCDHGB2 PNLIPRP1 RPL41 RAB5IF NLRP6 SLC6A20 CROCC2 ADRB2 GAD2 NUDT10 MEF2B LY86 H3C4 E2F8 VSX2 ASCL2 PEF1
PCID2 PTHLH IL12RB1 LOC124902436 OAF OR2A14 SFRP5 KCNA2 PPM1M LRRIQ3 GLP2R COPZ2 TRIM8 FNDC8 RTL4 LY6G6C IKZF3 SLC5A9 SPNS2 SLC35G5 H2BK1 PTPN20 SETMAR KHDC3L SDR16C5
NR2C1 OR6B1 KIAA1755 MCTS2 EDN3 CXorf58 ERMN LAPTM4B FSCN2 LRRC20 FGF7 PIWIL3 REP15 AKR1D1 PAGE2B TMPRSS15 PCDHGA2 BIRC3 SSTR5 CLEC19A TBCK PPM1G SPRR2B THRB RORB
PLCH2 SRM COX19 MED7 RBM17 LTBP2 GLCE CXCL2 FKBPL RNASE6 ZNF98 DRC5 HTR4 LRRC61 YIPF7 DOK2 PTGDR TCF21 PABPC1L2B TFPI PHACTR3 CYP2F1 H2BC13 CDCP2 SELL
SIRPD IL23R ZNF800 TMEM139 ODF1 PPEF2 MB DIS3L2 TMSB4X
